CPC001 HA1E 24H-pd 407824-10.0
Homo sapiens, Enrichr library LINCS L1000 Chem Pert

Set type: genes differentially expressed after treatment with a drug or compound
Resource: https://clue.io/

Up-regulated or higher (158):
ABHD2 ABLIM1 ADAP1 ADCYAP1 ADH5 AGO2 AHR AKR1B1 AKT3 ALDH9A1 ALDOA ALG12 ALOX5AP ANP32A ANXA11 AP2S1 APEH APOB APOE APOOL ARG2 ARHGEF3 ARID5B ARL4A ATF1
ATG9A ATP2B2 ATXN10 ATXN2L AURKA B4GALT4 BAHCC1 BAX BTF3P11 C1orf116 C2CD2L C2CD5 C2orf72 CA14 CA4 CACNA1I CBLL1 CCDC106 CCDC177 CCL25 CCND2 CCR9 CD209 CDC25C CDH3
CDK4 CEP104 CERS4 CFH CFLAR CGGBP1 CHMP4A CHMP6 CLDN7 CLEC1B COL1A1 CRX CXCR6 DDB1 DDB2 DDIT4 DDX18 DHRS7 DLEC1 DOK5 DPM2 DTL DYNC1LI1 DYSF EI24
EIF4E ELAVL2 ELF5 EMC7 ENC1 FAM182B FAXDC2 FBXO24 FBXO9 FOXC2 FOXJ2 FRS2 GMDS GTF2H2B GYS1 GZMH H2BC4 HDAC6 HLTF HNRNPH3 HSPH1 HTR5A HUNK IGHM IL15
IL16 ITCH ITGA2B ITPR1 KAT8 KAZALD1 KCND3 KIF18B LCN2 MAP2K2 MAP7D1 MEIS3P1 MLEC MOG MTMR7 NAP1L1 NBR1 NCR3 NR0B1 NR0B2 NR1H2 NRF1 NTRK2 ODR4 P2RY13
P4HA2 PHKB PIGC PKP3 PNP POLR1C PPP1CA PRNP PRPF18 PRPH PTK2B RAD50 RBM6 RTN3 SH3BP5 SLC27A3 SMC1A SNAP25 STXBP1 SYK SYTL2 SZRD1 TAF1A TBC1D1 TMEM258
TRIM13 UBE2C UBQLN2 UTP14A WASHC3 ZNF329 ZNF821 ZNF83

Down-regulated or lower (154):
CRHR1, BRAP, SLC37A4, ST6GALNAC2, BTD, MYO10, CTAG2, CCDC40, CREBBP, PKLR, KLK13, CPS1, STAT5B, AKTIP, PRKAR1B, HBS1L, NFIB, PRR5, ADAMTS2, RPA1, CCDC33, DPYD, PTPN13, CRNN, CDH8,
SPAG7, ADCY2, ATP8A1, ARL4D, AP3D1, RADX, NR2E3, SORBS3, ASPH, ARHGAP33, CAPRIN1, RGS2, STAMBP, ADAM18, COCH, EPB41L1, RREB1, ADK, EHD3, CAPNS1, GAD2, EID1, NPEPL1, ATXN7L1, FOXG1,
AGL, CDKN2D, ACOX1, CCDC81, DCK, PPID, CSGALNACT2, ARPP19, HESX1, SOX11, ACSBG1, ACRV1, ARHGAP35, COLGALT2, H4C4, TP53BP1, LYRM1, CDH2, PXN, CD55, REEP4, GFI1B, ABCC6, SNHG20, POP4,
MTNAP1, AP1S1, DIDO1, DNAH3, DYRK2, ALPK3, BIRC2, CREM, ABCC8, CACNB1, AKT1, CCDC92, TEFM, ATP6V0E2, NUS1P3, HLA-DOA, RPL18, DSG2, HBB, EEF1A2, ALPL, PPIG, COQ8A, IL27RA, CREB1,
AMOT, CBFA2T2, CTDP1, CUL9, ABCD1, CLEC7A, MAPKAPK2, ATP2C1, TENT4A, APC2, GMNN, NQO2, ABCC3, BID, PRKAR1A, ARHGAP1, CPNE6, APC, RASA1, ACTG1, CCNH, NPY4R, CILP, ALOX15B, GMIP,
EIF5A, IFRD1, AP1S2, APOOL, CYP1A1, ASMT, GRN, ARHGAP32, EIF3M, BABAM2, CTDSP1, EGOT, HMGCS1, GYG2, ASB9, GADD45B, HNRNPL, PLXNA1, IDH3G, BLNK, CD3G, EVA1B, AKR1C1, COL1A1, CENPE,
DCPS, BLOC1S1, ADCK2, RECK
